# CPC001 HCC515 24H-caffeic acid phenethyl ester-10.0

Organism: Homo sapiens
Source: Enrichr library LINCS L1000 Chem Pert
Set type: genes differentially expressed after treatment with a drug or compound
Resource: https://clue.io/

Up-regulated or higher (40):
- ENSA (endosulfine alpha)
- ADCY2 (adenylate cyclase 2)
- PLPBP (pyridoxal phosphate binding protein)
- GRN (granulin precursor)
- KANSL1L (KAT8 regulatory NSL complex subunit 1 like)
- DRD1 (dopamine receptor D1)
- C2orf68 (chromosome 2 open reading frame 68)
- MAU2 (MAU2 sister chromatid cohesion factor)
- EEF1D (eukaryotic translation elongation factor 1 delta)
- CEP76 (centrosomal protein 76)
- PAX4 (paired box 4)
- C1orf56 (chromosome 1 open reading frame 56)
- CDKN2D (cyclin dependent kinase inhibitor 2D)
- SMC1A (structural maintenance of chromosomes 1A)
- AKT1 (AKT serine/threonine kinase 1)
- CACYBP (calcyclin binding protein)
- AAK1 (AP2 associated kinase 1)
- OTOF (otoferlin)
- GPRASP3 (G protein-coupled receptor associated sorting protein family member 3)
- EEF1E1 (eukaryotic translation elongation factor 1 epsilon 1)
- IGFBP1 (insulin like growth factor binding protein 1)
- ITGB1BP1 (integrin subunit beta 1 binding protein 1)
- SDHAF3 (succinate dehydrogenase complex assembly factor 3)
- PLCE1 (phospholipase C epsilon 1)
- ERLIN1 (ER lipid raft associated 1)
- RPA2 (replication protein A2)
- ITGB2 (integrin subunit beta 2)
- ADH1B (alcohol dehydrogenase 1B (class I), beta polypeptide)
- FSD1 (fibronectin type III and SPRY domain containing 1)
- FBXL5 (F-box and leucine rich repeat protein 5)
- FAM120A (family with sequence similarity 120 member A)
- PTK2B (protein tyrosine kinase 2 beta)
- CDH3 (cadherin 3)
- CPD (carboxypeptidase D)
- DYNC1LI1 (dynein cytoplasmic 1 light intermediate chain 1)
- BMP3 (bone morphogenetic protein 3)
- CDHR1 (cadherin related family member 1)
- POLD4 (DNA polymerase delta 4, accessory subunit)
- HDGFL3 (HDGF like 3)
- SLC27A3 (solute carrier family 27 member 3)

Down-regulated or lower (70):
- AAK1 (AP2 associated kinase 1)
- ABCE1 (ATP binding cassette subfamily E member 1)
- ABHD2 (abhydrolase domain containing 2, acylglycerol lipase)
- ABHD5 (abhydrolase domain containing 5, lysophosphatidic acid acyltransferase)
- ABI2 (abl interactor 2)
- ACSBG1 (acyl-CoA synthetase bubblegum family member 1)
- ADAM28 (ADAM metallopeptidase domain 28)
- ADRA2A (adrenoceptor alpha 2A)
- ADRA2B (adrenoceptor alpha 2B)
- ALG12 (ALG12 alpha-1,6-mannosyltransferase)
- ANAPC5 (anaphase promoting complex subunit 5)
- ANGPT2 (angiopoietin 2)
- APOA1 (apolipoprotein A1)
- ARID4B (AT-rich interaction domain 4B)
- ATF4 (activating transcription factor 4)
- ATG3 (autophagy related 3)
- BBS7 (Bardet-Biedl syndrome 7)
- CACNB1 (calcium voltage-gated channel auxiliary subunit beta 1)
- CACNG4 (calcium voltage-gated channel auxiliary subunit gamma 4)
- CACNG5 (calcium voltage-gated channel auxiliary subunit gamma 5)
- CAPN6 (calpain 6)
- CASP2 (caspase 2)
- CCDC33 (coiled-coil domain containing 33)
- CCDC40 (coiled-coil domain 40 molecular ruler complex subunit)
- CCDC91 (coiled-coil domain containing 91)
- CD6 (CD6 molecule)
- CD84 (CD84 molecule)
- CDK10 (cyclin dependent kinase 10)
- CENPS (centromere protein S)
- CEP57 (centrosomal protein 57)
- CEP85 (centrosomal protein 85)
- CLN3 (CLN3 lysosomal/endosomal transmembrane protein, battenin)
- CNOT3 (CCR4-NOT transcription complex subunit 3)
- CNOT8 (CCR4-NOT transcription complex subunit 8)
- CPNE6 (copine 6)
- CXCL13 (C-X-C motif chemokine ligand 13)
- DCP1A (decapping mRNA 1A)
- DCPS (decapping enzyme, scavenger)
- DPYSL3 (dihydropyrimidinase like 3)
- ECE2 (endothelin converting enzyme 2)
- FAM53B (family with sequence similarity 53 member B)
- GNB1L (G protein subunit beta 1 like)
- GYPA (glycophorin A (MNS blood group))
- H4C4 (H4 clustered histone 4)
- HDLBP (high density lipoprotein binding protein)
- HESX1 (HESX homeobox 1)
- HLF (HLF transcription factor, PAR bZIP family member)
- HLTF (helicase like transcription factor)
- IDH3G (isocitrate dehydrogenase (NAD(+)) 3 non-catalytic subunit gamma)
- IFI44L (interferon induced protein 44 like)
- IKZF1 (IKAROS family zinc finger 1)
- IL12A (interleukin 12A)
- INTS9 (integrator complex subunit 9)
- KCNK5 (potassium two pore domain channel subfamily K member 5)
- KLHL20 (kelch like family member 20)
- MAPKBP1 (mitogen-activated protein kinase binding protein 1)
- NCR1 (natural cytotoxicity triggering receptor 1)
- NRP1 (neuropilin 1)
- PAN2 (poly(A) specific ribonuclease subunit PAN2)
- PIP4K2A (phosphatidylinositol-5-phosphate 4-kinase type 2 alpha)
- PYY (peptide YY)
- TM9SF1 (transmembrane 9 superfamily member 1)
- TNFRSF25 (TNF receptor superfamily member 25)
- TRAM2 (translocation associated membrane protein 2)
- URI1 (URI1 prefoldin like chaperone)
- YRDC (yrdC N6-threonylcarbamoyltransferase domain containing)
- ZNF821 (zinc finger protein 821)
- ZNF83 (zinc finger protein 83)
- ZNF862 (zinc finger protein 862)
- ZNF91 (zinc finger protein 91)
